# Diabetes and Obesity DOID-9970 mouse GSE54917 sample 807

Organism: Mus musculus
Source: Enrichr library Disease Perturbations from GEO
Set type: genes differentially expressed in disease samples or models against controls
Resource: http://www.ncbi.nlm.nih.gov/geo/

Up-regulated or higher (318):
1110014L15Rik, 1500015A07Rik, 1700003F12Rik, 1700012D01Rik, 1700023F02Rik, 1700037F03Rik, 1700052I22Rik, 1700086D15Rik, 1700092E19Rik, 1700100M05Rik, 1810010H24Rik, 1810055G02Rik, 2310001K24Rik, 2310007J06Rik, 2310015A10Rik, 2310065F04Rik, 2510016G02RIK, 2610035D17Rik, 2610042L04Rik, 2810001A02Rik, 2810047F03Rik, 2810416G20Rik, 4122401K19Rik, 4833432E10Rik, 4833438C02Rik,
4930513N20Rik, 4930542D17Rik, 4930554C24Rik, 4932414N04Rik, 4933421D24Rik, 4933431G14Rik, 4933431K14Rik, 4933436I01Rik, 4933440N22Rik, 5330406M23Rik, 5730406G12Rik, 5730433N10Rik, 5830407P18Rik, 5830454E08Rik, 5830487J09Rik, 6030422H21Rik, 8430429K09Rik, 8430437O03Rik, 9430034N14Rik, 9530006C21Rik, A730020M07Rik, A830039N20Rik, A830092H15Rik, AA516738, Abi1,
Acaa1b, Acer2, Acp5, Acr, Acvr1b, Ada, Adcy1, Adhfe1, Adipoq, AI428301, AI480526, Akap13, Alb, Aldh1a7, Aldh3a1, Alkbh3os1, Ang, Angptl3, Anxa11os, Apcdd1, Aplnr, Apob, Apobec1, Apobec3, Apoc1,
Apoe, Arl13a, Arrdc2, Arrdc3, Arxes2, Asb15, Asns, Atp11b, AW050198, B930042K01Rik, BB144871, BC025933, BC048671, BC061195, Bmi1, Bnip3l, Brinp3, C030040A22Rik, C2, C430003N24Rik, C4b, C77070, C77649, C77673, C78662,
C85395, C8b, Ca5b, Cd163, Cd164, Cd1d1, Cd27, Cdh4, Cdkl4, Cdo1, Cdpf1, Cebpa, Cecr2, Cfap36, Cfd, Chac1, Chst1, Cidea, Cirbp, Clcn2, Cldn22, Clk1, Coq2, Csad, Csdc2,
Csf2rb, Ct55, Ctcflos, Ctxn3, Cyb5a, Cyp2e1, Cyp2f2, Cytl1, D030002E05Rik, D13Ertd150e, D230040A04Rik, D930003E18Rik, Dbp, Dbt, Dhdh, Dipk2b, Dnase2a, Dnph1, Doc2b, Dpp8, Dram1, DUSP13, Dusp7, Ear14, Egfbp2,
Eif2ak2, Hlf, Epop, Fah, Fam107a, Fam193b, Fancd2os, Fasn, Fbxo9, Fcna, Ffar4, Flvcr1, Fnbp4, Fubp3, Gabrr2, Gadd45a, Gadd45g, Galnt15, Glb1l2, Gm16364, GM19651, Gm20555, Gm36856, Gm568, Gm9757,
Gnai1, Gnmt, Golm1, Gpt2, Gramd1b, Gse1, Gucd1, H2-Q10, H2-Q4, H2bc21, H3c11, H60b, Hacd2, Hmgb3, Hoxb5, Hp, Hsd17b12, Ifi27l2a, Igsf8, Il6ra, Insrr, Itgb2, Kcnb1, Klf12, Klf15,
Klhdc7a, Klk1b26, Klk1b27, Klra1, Krt73, Lcn2, Lep, Lgals3, Lgals4, Lmo4, LOC102634580, LOC74457, Lsm14b, Lta, Ltv1, Mal, Man2a2, Mbip, Mettl21e, Cblif, Mmd, Mocs1, Mocs2, Msantd5f10, Msc,
Mucl1, Musk, Mybph, Nat8l, Nckap5los, Ncmap, Neat1, Nfil3, Nlrp12, Olfml2b, Particl, Pde3b, Pde4dip, Pdgfc, Peg3, Pex39, Pglyrp1, Phf7, Picalm, Pnmt, Rbp4, Pou4f1, Pparg, Ppm1e, Ppp1r1a,
Ppp1r3a, Mbp, Prkar2b, Prkd1, Prl7a1, Prom1, Prss2, Prss27, Prss39, Prxl2a, Pygl, Rap1gap, Rc3h1, Reep1, Retn, Rhbdl3, Rassf4, Rpl22l1, Scd1, Shfl, Slc11a1, Slc1a5, Slc22a3, Mup1, Slc2a3,
Slc30a2, Slc36a2, Sncg, Sntb1, Snx2, Spaca7, Sprr1b, Spsb1, Srsf7, Sry, Stx16, Sult1a1, Sult1c1, Tac4, Tango2, Tbata, Tbc1d1, Tcaf2, Tecpr2, Tfcp2l1, Tmc6, Tmem117, Tmem191, Tmem45b, Tmem59,
Tnp2, Trarg1, Trf, Trpt1, Ubd, Ube2u, Ugt1a6a, Uimc1, Usp2, Usp54, Vmn2r42, Wbp1l, Wfdc21, Wnt4, Xpnpep3, Zfp503, Zfp536, Zim1

Down-regulated or lower (282):
1300002E11Rik, 1700001O22Rik, 1700020L13Rik, 2210019G11Rik, 2310030G06Rik, 4833406M21Rik, 4921524J17Rik, 4930412F12Rik, 6030439D06Rik, 6430548M08Rik, 9130004J05Rik, 9530026P05Rik, 9930017N22Rik, A730009E18Rik, Abca7, Abca8b, Abcb9, Abi3bp, Abtb2, Acsl3, Actg1, Actr3b, Adamts1, Agt, Ahnak2,
AI118078, AI317395, AI481207, AI987944, Ajuba, Amd1, Amy1, Angpt1, Ankrd1, Ankrd37, Antxr1, Ap5b1, Apold1, Ar, Arhgef10l, Arl10, Armcx3, Armcx4, Asah1, Asb18, Asl, Atp1b2, AW146154, Azin1, Bag3,
Basp1, Bcl6b, Btnl9, C1galt1c1, Cand2, Carns1, Cbr2, Ccdc117, Ccn2, Ccn5, Cd248, Cd68, Cd93, Cdc42ep3, Cdh23, Cdk18, Cerox1, Chad, Chid1, Cmtm8, Cmtr2, Cnep1r1, Cnksr3, Cnpy4, Col6a3,
Comp, Coq10b, Cox8c, Cpeb1, Cstf2t, Ctnna3, Ctu1, Cyfip2, Cyp4f39, D230049E03Rik, D3Ertd34e, Dach1, Dctn1, Ddit4l, Defa-rs2, Dhx37, Dkk3, Dnajb1, Dpysl3, Dusp1, Eea1, Emilin2, Emp1, Erbin, Esr1,
Esrrg, Exph5, F2r, Fam110b, Fam209, Fam222a, Fam234a, Fap, Far1, Fbxl15, Fbxw7, Fos, Fosb, Fosl2, Foxl1, Foxn2, Fzd7, Garem1, Gem, Gfpt2, Gga3, Gipc2, Gm14322, Gm15122, Gm1995,
Gm19966, Gmnn, Gnai3, Gng11, Grb14, Grin2d, Grk1, H2ax, Hhatl, Hlx, Hook2, Hpf1, Hsd3b5, Hsp90aa1, Hspa1b, Htra4, Id1, Ifi35, Ift122, Igtp, Il12a, Il15, Irgm1, Irgm2, Irx3,
Junb, Kbtbd3, Kbtbd4, Kcng4, Kdr, Kidins220, Klf2, Klf4, Klhl30, Klhl9, Kremen1, Ky, Leo1, Lhpp, Lrfn3, Magohb, Map1b, Gck, Marco, Mc5r, Med31, Mettl18, Mettl8, Miga2, Mlph,
Mob3a, Mogs, Mpped2, Mrgprh, Mrm2, Mrtfa, Msantd4, Mss51, Mus81, Myod1, Mypop, Nedd9, Nhlrc1, Ninj1, Notch3, Noxred1, Nr4a1, Nr4a3, Nt5dc2, Ociad2, Id3, Orai1, Otud1, Oxt, Paqr9,
Parp10, Pax7, Pde4a, Pet117, Pheta2, Phospho1, Pld3, Plekhm2, Pls3, Pnck, Polr2h, Polrmt, Ppargc1b, Ppp1r10, Ppp1r27, Prkaa1, Ptpn3, Pwwp2b, Rab26os, Ranbp6, Rasd2, Rgcc, Ripor2, Rnf26, Sertad4,
Sf3a2, Sfxn3, Shisa2, Slc10a3, Slc20a1, Slc26a6, Slc2a10, Slc4a3, Slc4a4, Slc61a1, Slc71a2, Slc7a2, Slf1, Slf2, Snora24, Socs2, Stom, Synpo2l, Tango6, Tbc1d4, Teddm2, Them6, Thoc2l, Thpo, Tmem170,
Tmem185b, Tmem37, Tnfrsf12a, Tnfrsf23, Tob1, Trmt5, Tshz1, Tspan6, Tspan8, Ttc12, Ube2o, Uchl1, Uts2r, Vtn, Wdr59, Wdr89, Wls, Wnt9a, Xbp1, Xirp1, Zbtb1, Zfp27, Zfp568, Zfp652os, Zfp667,
Zfp759, Zfp770, Zfp932, Zfp954, Zfp955a, Zmat1, Znrf3

Study: GSE54917
